# 14d EBU

Organism: Rattus norvegicus
Source: Enrichr library TG GATES 2020
Set type: genes differentially expressed in rat or human cells and tissues after a compound
Resource: https://toxico.nibiohn.go.jp/english/

Genes (2052):
2610008E11Rikl, Aadac, Aamdc, Aatf, Abat, Abca5, Abca8, Abca8a, Abcb1a, Abcb8, Abcc2, Abcc3, Abcc4, Abcc6, Abcc8, Abcc9, Abcd1, Abce1, Abhd1, Abhd2, Abhd5, Abhd8, Abi3bp, Abitram, Ablim1,
Ablim3, Abtb1, Abtb3, Acaa2, Acaca, Acad8, Acadm, Acadsb, Acat1, Acbd4, Acbd6, Ackr3, Acly, Aco2, Acot1, Acot2, Acot3, Acot4, Acot9, Acox2, Acp3, Acsl1, Acsl4, Adam11, Adamts12,
Adamts7, Adamts9, Adap2, Adgrl1, Adgrv1, Adh4, Adhfe1, Adi1, Adipor2, Adora1, Adora2b, Adpgk, Adra1b, Adsl, Adtrp, Aebp2, Aen, Afg3l2, Afm, Afmid, Agap1, Agfg1, Agfg2, Auh, Agmo,
Ago1, Ago2, Agpat3, Agtr1a, Aif1, Aig1, Aimp1, Aimp2, Ajuba, Ak6, Akap11, Akap13, Akap5, Akirin2, Akr1b15, Akr1c1, Akr1c3, Akr1d1, Akr7a3, Akt1s1, Aktip, Alad, Alas2, Aldh18a1, Aldh1a1,
Aldh1a3, Aldh1a7, Aldh1l2, Aldh2, Aldh5a1, Aldh6a1, Aldh7a1, Aldoa, ALDR5, Alg1, Alg12, Alg13, Alg3, Alkbh1, Alox15, Alpl, Amacr, Amdhd2, Amot, Anapc2, Anapc5, Ang, Angel1, Angptl3, Ankhd1,
Ankrd17, Ankrd24, Ankrd33b, Ankrd40, Ankrd46, Anks4b, Ano7, Anp32b, Antxr2, Anxa1, Anxa3, Anxa5, Anxa7, Dao, Aoc1, Ap1s2, Ap3m1, Apbb3, Apcs, Apela, Apex1, Apln, Aplnr, Apoa4, Apoa5, Apobec1,
Apoc3, Apol7a, Apol9a, Apom, Apon, APOO-PS, App, Appl1, Aqp7, Aqp9, Arap1, Arap2, Arf5, Arfrp1, Arhgap24, Arhgap27, Arhgdia, Arhgef19, Arhgef2, Arhgef28, Arid4b, Arl10, Arl14ep, Arl15, Arl4a,
Arl6, Arl6ip1, Armc9, Arpc5l, Arpp19, Arrb2, Arsb, Arsl, Asah1, Asah2, Asgr1, Asl, Asns, Aspa, Aspdh, Aspg, Atad3a, Tat, Atf3, Atf4, Atf5, Atf6, Atl3, Atox1, Atp11a,
Atp23, Atp2a2, Atp2b2, Atp6ap1, Atp6v1c1, Atp6v1d, Atp8b1, Atrn, Atxn7l1, Avpr1a, B2m, B3gat3, B4galt1, B4galt6, Baat, Bag3, Baiap2, Banf1, Bbox1, Bcap31, BCL2A1A, Bcl2l11, Bcl6b, Bcs1l, Bdh1,
Bex2, Bex3, Bex4, Bgn, Bkgd, Bltp1, Bmf, Bmp4, Bnip3l, Bola2, Bop1, Borcs7, Brd4, Bri3bp, Brk1, Bspry, Bst2, Btbd1, Btbd3, Btg3, Bub1, Bud23, Bysl, Bzw2, C10h17orf58,
C10h5orf15, C1galt1c1, C1h11orf24, C1h19orf48, C1qbp, C1qtnf3, C1S1, C2cd2, C2cd2l, C2cd5, C5ar1, C5h1orf50, C7h19orf25, C8g, Ca2, Ca3, Ca5b, Ca8, Cab39l, Cacna1f, Cadm1, Calcrl, Calml4, Calr3, Camta1,
Cant1, Caprin1, Carhsp1, Carm1, Cars2, Casp12, Casp3, Casp4, Cav2, Cavin3, Cblb, CBM2, Cbx1, Cc2d1b, Ccdc127, Ccdc167, Ccdc28b, Ccdc66, Ccdc68, Ccdc80, Ccdc86, Ccdc92, Ccl4, Ccl6, Ccm2,
Ccna2, Ccnb1, Ccnc, Ccnd2, Ccndbp1, Ccne2, Ccng1, Ccno, Cct2, Cct3, Cct4, Cct5, Cct6a, Cct7, Cct8, Cd1d1, Cd276, Cd37, Cd44, Cd48, Cd59b, Cd63, Cd74, Cd81, Cd82,
Cd99l2, Cdc25b, Cdc50b, Cdh11, Cdkl2, Cdkl5, Cdkn2aip, Cdv3, Ceacam1, Cebpg, Cebpz, Cela1, Cenatac, Cep76, Ces1c, Ces1d, Cfap298, Cfd, Cfhr1, Cfhr4, CGCT, Cggbp1, Cgn, Cgref1, Chac1,
Chac2, Chchd3, Chchd6, Chd4, Chd9, Chek1, Chmp1b, Chmp4c, Chpf, Chpt1, Ciao2b, Cib2, Cimap1b, Cinp, Cisd3, Cited2, Ciz1, Cklf, Clasp1, Clcn3, Clcn5, Clec2d2l2, Clec4a3, Clic4, Clmb,
Cln3, Cln6, Clpp, Cmpk2, Cmss1, Cmtm6, Cmya5, Cndp2, Coa5, Coa7, Col12a1, Col14a1, Col1a1, Col1a2, Col3a1, Col5a2, Col6a1, Col6a3, Col8a1, Colec12, Comtd1, Cops7a, Cops9, Copz2, Coq10a,
Coq5, Coq8a, Corin, Coro1a, Cox7a2l, Cpap, Cpq, Cpsf6, Cpt1b, Cpt2, Crat, Crem, Crip1, Crip2, Crybg2, Crym, Csnk1a1, Csnk1e, Csrp1, Csrp2, Cstf2, Cstf2t, Ctnna2, Ctps1, Ctse,
Ctsl, Ctu2, Cul5, Cxadr, Cxcl12, Cxcl13, Cxcl9, Cxcr3, Cxhxorf38, Cyb5r3, Cybb, Cyc1, Cyfip2, Cyp17a1, Cyp1a1, Cyp1a2, Cyp20a1, Cyp27a1, Cyp2d3, Cyp2d4, Cyp2f4, Cyp2j10, Cyp2j3, Cyp2j4, Cyp2t1,
Cyp2u1, Cyp39a1, Cyp3a2, Cyp3a23-3a1, Cyp3a9, Cyp4a1, Cyp4a3, Cyp4a8, Cyp4b1, Cyp4f4, Cyp4v3, Cyp7a1, Cyp7b1, Cystm1, Czib, D2hgdh, Dab1, Dars1, Dbndd2, Dbp, Dcaf8, Dctpp1, Dcun1d4, Ddb2, Ddc,
Ddhd1, Ddit3, Ddit4, Ddx18, Ddx21, Ddx27, Ddx31, Ddx39b, Cdk4, Dennd2d, Det1, Dhcr7, Dhdds, Dhps, Dhrs1, Dhrs3, Dhtkd1, Dhx30, Dhx36, Dhx37, Dimt1, Dipk2a, Dis3l, Dkc1, Dlg3,
Dlgap1, Dmac2l, Dmgdh, Dnaja1, Dnaja3, Dnajb12, Dnajb5, Dnajc13, Dnajc15, Dnajc2, Dnajc3, Dnase1l3, Dnase2b, Dnph1, Dph3, Dph5, Dph6, Dpp6, Dpp7, Dpt, Dpyd, Dpys, Dsc2, Dstl1, Dtd1,
Dtx3l, Dtx4, Dus2, Dus4l, Dusp1, Dusp14, Dusp6, Dut, Dynll2, Dyrk2, E2f5, Eaf1, Ech1, Eci1, Ecrg4, Ect2, Edc3, Eef1a1-ps1, Eef1akmt2, Eef1b2, Eef1d, Eef1e1, Eef1g, Eef2, Efhc2,
Efna1, Efna5, Egr1, Ehbp1, Ehd4, Eif1-ps3, Eif1a, Eif1ax, Eif1b, Eif2a, Eif2ak1, Eif2ak2, Eif2b3, Eif2d, Eif2s1, Eif2s2, Eif2s3, Eif3a, Eif3b, Eif3c, Eif3d, Eif3f, Eif3g, Eif3i, EIF3J1,
Eif3k, Eif3l, Eif3m, Eif4b, Eif4ebp1, Eif5a, Elac2, Elapor1, Elk4, Elovl5, Elovl6, Elp1, Emc9, Emg1, Eml4, Emp1, Emp2, Enc1, Eng, Enpp1, Enpp2, Enpp3, Eogt, Epcam, Ephb6,
Epm2aip1, Eppk1, Eprs1, Eps8l2, Ercc6l2, Ergic1, Erh, Erlin1, Ero1a, Ero1b, Erp44, Ethe1, Ets2, Etv6, Evi2b, Exosc1, Exosc4, Exph5, Faap20, Fabp2, Fabp7, Fads3, Fahd1, Fam117b, Fam13c,
Fam151b, Fam174c, Fam180a, Fam184a, Fam76a, Fam89a, Fam8a1, Farsb, Fasn, Fastk, Fastkd2, Fbln5, Fbn1, Fbxl5, Fbxo15, Fbxo30, Fbxo33, Fbxo46, Fbxo6, Fbxo8, Fbxo9, Fcgr3a, Fcna, Fdps, Fdx2,
Fetub, Fga, Fgf1, Fgf21, Fgfr2, Fgfr4, Fgl1, Fgl2, Fgr, Fhip1b, Fhit, Fhl1, Fig4, Fkbp11, Fkbp5, Flcn, Flvcr2, Fmo5, Fn3k, Fnip1, Fntb, Foxa1, Foxa3, Foxh1, Foxk2,
Foxp1, Fpgs, Frk, Frzb, Fstl1, Ftcd, Ftsj3, Fubp3, Fuca2, Fundc2, Fut1, Fxr1, Fxyd1, Fzd4, G6pc3, Gab1, Gadd45a, Gadd45g, Galk1, Galnt4, Gar1, Gars1, Gart, Gas5, Gas6,
Gatm, Gbgt1, Gbp2, Gbp7, Gcdh, Gcgr, Gchfr, Gckr, Gcn1, Gcnt2, Gdf15, Get1, Get4, Gfra3, Ggct, Ggt1, Ghitm, Gla, Gldc, Glrx, Glrx3, GM11808, GM15772, GM20498, Gm2a,
GM50478, Gna11, Gnai3, Gnb1, Gne, Gnmt, Gnpda1, Golm1, Gpat4, Gpatch4, Gpd1l, Gpld1, Gpnmb, Gpr108, Gpr146, Gprasp3, Gprc5c, Gpsm2, Gpt, Gpt2, Gpx2, Gramd2b, Gramd4, Grb10, Gria3,
Grtp1, Gsap, Gss, Gstcd, Gsta3, Gstm2, Gstm7, Gsto1, Gstp3, Gtf2f1, Gtf2f2, Gtf2h1, Gtf2i, Gtf3a, Gtf3c3, Gtpbp2, Gtpbp4, Gucy1b1, Gucy1b2, Gucy2c, Guk1, Gulo, Gyg1, Gzma, H19,
H1f6, H2al2l, H4cl1, Hacl1, Hadhb, Hao2, Harbi1, Hars1, Hbb-b1, Hbs1l, Hck, Hdc, Hddc3, Hdhd3, Heatr1, Heca, Helz2, Herpud1, Hes1, Hes6, Hexb, Hexim1, Hgd, Hgh1, Hjv,
Hmgcr, Hnf4a, Hnrnpa1, Hnrnpd, Hnrnpu, Hook3, Hopx, Hpgds, Hprt1, Hps4, Hps6, Hs6st1, Hsd11b1, Hsd11b2, Hsd17b10, Hsd17b13, Hsd17b6, Hsdl2, Hsp90ab1, Hspa13, Hspb6, Hspbap1, Hspbp1, Hyal3, Hycc2,
Hykk, Hyls1, Iars1, Ica1, Icam2, Id1, Id3, Id4, Idh2, Ifgga2l1, Ifi27l2a, Ifi35, Ifih1, Ifit1, Ifitm3, Ifnar1, Ifnar2, Ifrd1, Ifrd2, Ift172, Ift25, Ift46, Ift81, IGF1SL2, Igf2bp3,
Igf2r, Igfals, Igfbp1, Igfbp2, Igfbp3, IGHM, Igsf5, Igtp, Il13ra2, Il17ra, Il18bp, Il1a, Il1b, Il1r1, Il1rn, Il33, Impact, Impdh2, Ing1, Inhba, Inhbc, Inmt, Insig2, Ip6k2, Ipo11,
Ipo4, Ipo5, Ipo7, Irak1bp1, Ireb2, Irf6, IRGM1, Irgm2, Irs2, Irs3, Isoc2a, Itga6, Itgal, Itgav, Itgb2, Itgb5, Itih1, Itpr1, Ivd, Jade1, Jmjd1c, Josd2, Jun, Kank1, Kat14,
Kat2a, Kcnj15, Kctd5, Kdm6b, Khk, Kiaa0040, Kiaa0232, Kif11, Kif16b, Kif21a, Kifc3, KIS2, Klc4, Klf11, Klf6, Klf9, Klhdc7a, Kmo, Kpna1, Kpnb1, Krt87, Kti12, Ktn1, Ky, Kyat3,
Kynu, Lama2, Large1, Lbhd2, Lcat, Lcmt1, Ldb1, Ldhd, Ldlr, Lepr, Leprot, Lgals1, Lgals2, Lgalsl, Lgr4, Lilra5, Lima1, Lin7a, Lipc, Lix1l, Lmnb1, LOC100909491, LOC100909675, LOC100910424, LOC100910973,
LOC100911030, LOC100911038, LOC100911534, LOC100911553, LOC100911946, LOC100912002, LOC100912041, LOC100912093, LOC100912602, LOC100913005, LOC102547700, LOC102549726, LOC102550606, LOC102551211, LOC102552343, LOC102552369, LOC102554026, LOC102555644, LOC102556004, LOC103690347, LOC501038, LOC684841, Lox, Loxl2, Lpar6,
Lrp1, Lrp5, Lrpprc, Lrrc59, Lrrfip1, Lrtm2, Lsm12, Lsm2, Lta4h, Ltbp4, Ltc4s, Ltv1, Lurap1l, Lynx1, Lyrm2, Lyrm9, Lysmd2, Lysmd4, Lyst, Mab21l3, Macrod2, Mad2l2, Mafb, Mafk, Magt1,
Mak16, Manba, Maoa, Map1lc3a, Map1s, Map2k1, Map2k6, Map3k6, Map7, Map7d1, Mapk9, Mapkapk3, Mapre2, Marcks, Mars1, Mast4, Mbl1, Mbtd1, Mbtps2, Mcam, Mcee, Mcm10, Mcrip2, Mdh1, Mdm2,
Mdm4, Mdn1, Mdp1, Mecr, Med12, Med9, Mef2c, Meox2, Mesd, Metap1d, METTL7A1, Mga, Mgam, Mgat2, Mgat4b, Mgll, Mgme1, Mgmt, Mgp, Micu1, Mid1ip1, Miga1, Mims2, Mindy3, Minpp1,
Miox, Mki67, Mknk1, Mlec, Mllt10, Mmachc, Mmd2, Mmut, Mocos, Morc4, Morf4l2, Mpdz, Mpeg1, Mpg, Mphosph6, Mphosph8, Mrm3, Mrpl12, Mrpl23, Mrpl24, Mrpl35, Mrpl37, Mrpl38, Mrpl45, Mrpl48,
Mrpl58, Mrpl9, Mrps18a, Mrps18b, Mrps2, Mrps30, Mrps34, Mrps5, Mrto4, Ms4a6a, Msra, Msrb3, E2f2, Mt2, Mta1, Mta3, Mtap, Mtg1, Mthfd1, Mtmr2, Mtmr7, Mtpap, Mtss1, Mup4l1, MUP8,
Mybbp1a, Myc, Myd88, Myl9, Mylip, Myo1b, Myo1c, Myo5a, Myo5b, Myo7b, Myorg, N4bp2, N4bp2l1, Naa10, Naa15, Naca, Nadk2, Nagk, Nap1l1, Narf, Nat8, Nav2, Nceh1, Ncor1, Ndc1,
Ndrg2, Ndufaf1, Ndufaf4, Ndufaf5, Nectin2, Nectin3, Neu2, Neurl3, Nfe2l1, Nfe2l2, Nfia, Nfib, Nfu1, Nfx1, Nfyb, Nhej1, Nherf2, Nhsl3, Niban1, Nifk, Nip7, Nipal2, Nkain1, Nkiras1, Nle1,
Nlrc5, Nmd3, Nme2, Nme3, Nme6, Nob1, Noc2l, Noc4l, Nol6, Nol8, Nol9, Nolc1, Nomo1, Nop16, Nop2, Nop53, Nop56, Nop58, Nop9, Nos3, Nox4, Npas2, Slc66a2, Npdc1, Npepl1,
Nphp1, Nqo1, Nqo2, Nr1d2, Nr1h4, Nr2c1, Nr3c1, Nr3c2, Nrbp2, Nrcam, Nrep, Nrg1, Nrros, Nrtn, Nsa2, Nsdhl, Nsun2, Nsun5, Nt5dc2, Nt5e, Nucleolin, Nudt12, Nudt16, Nudt2, Nudt21,
Nudt22, Nupr1, Nutf2, Nxpe2, Nxt1, Oaf, Oasl2, Oaz2, Obp3, Ocel1, Ociad2, Ocln, Odc1, Odf2l, Ogdh, Ola1, Olfml3, Olr59, Onecut1, Onecut2, Orai3, Orc3, Omd, Osbp, Osbpl3,
Osbpl8, Osgin2, Otc, Otub2, Otud1, Otud4, Otud6b, Oxr1, P2ry14, Pa2g4, Pabpc1, Pabpc1l2a, Pabpc4, Pabpn1, Pacsin2, Pafah1b3, Paip1, Pak1ip1, Pald1, Pals2, Pam16, Papss2, Paqr7, Paqr9, Pard3,
Parp14, Parp4, Parp9, Parva, Patj, Pbk, Pbsn, Pbx2, Pcbp2, Pcgf1, Pcgf6, Pck2, Pclaf, Pcolce, Pdcd11, Pdcl3, Pde3b, Pde4b, Pde8a, Pdgfrb, Pdhx, Pdk1, Pdk2, Pdk4, Pdzph1,
Pdzrn3, Pelo, Per1, Pes1, Pet100, Pex13, Pex5, Pf4, Pfkl, Pgam5, Pgap2, Pggt1b, Phb2, Phf19, Phgdh, Phldb2, Phtf1, Phtf2, Pik3c2g, Pik3c3, Pinx1, Pip4p2, Pitrm1, Pklr, Pla2g12a,
Pla2g15, Pla2g2a, Plaat1, Plaat3, Plcxd2, Pld4, Plekha1, Plekha3, Plekhb1, Plekhh1, Plin2, Plin3, Plpp2, Plpp3, Plscr1, Plvap, Pm20d2, Pmepa1, Pmm1, Pmm2, Pmp22, Pnisr, Pnkd, Pno1, Pnp,
Pold2, Pold4, Poldip2, Polg2, Polr1a, Polr1b, Polr1c, Polr1d, Polr1f, Polr2m, Polr3d, Polr3e, Polr3g, Polr3k, Pomgnt1, Popdc2, Pot1, Ppa2, Ppan, Ppard, Ppargc1b, Ppat, Ppif, Ppl, Ppox,
Ppp1r14a, Ppp1r15a, Ppp1r2, Ppp1r3b, Ppp1r3d, Ppp2ca, Ppp2r1b, Ppp2r2d, Ppp2r3a, Ppp2r5c, Ppp2r5e, Pprc1, Pradc1, Praf2, Prcd, Prcp, Prelid1, Prelid2, Prelid3b, Prickle1, Prkaa1, Prkab1, Prkaca, Prkacb, Prkcb,
Prkra, Prlr, Prmt3, Prmt5, Prmt7, Prodh1, Proser2, Prr15, Prr5, Prtg, Psat1, Psma7, Psmb8, Psmb9, Psmc6, Psmd11, Psme4, Psmg2, Psmg3, Psmg4, Psph, Ptcd3, Tep1, Pter, Ptger3,
Ptges2, Ptgfrn, Ptp4a2, Ptpmt1, Ptpn11, Ptprc, Ptprd, Ptprf, Ptprm, Ptprs, Ptrh1, Ptrh2, Pts, Pttg1ip, Pus1, Pusl1, Pvr, Pxdn, Pxmp2, Pxylp1, Pycard, Pygl, Qprt, Qrsl1, Qsox2,
Qtrt1, R3hdm2, Rab1b, Rab20, Rab27a, Rab30, Rab38, Rab40b, Rab8b, Rabggta, Rabggtb, Racgap1, Rad23a, Rala, Ralgapa1, Ralgps2, Ramp2, Rangrf, Rapgef1, Rapgef5, Raph1, Rarres1, Rarres2, Rasgef1b, Rbbp8,
Rbfa, Rbfox2, Rbis, Rbl2, RBM12B1, Rbm34, Rbm39, Rc3h1, Rcan1, Rcan2, Rcbtb2, Rcc2, Rcn1, Rdh5, Recql5, Reep3, Reep5, Reep6, Rell1, Resp18, Retsat, Rev1, Rev3l, Rex1bd, Rexo2,
Rfc2, Rfc4, Rfc5, Rft1, Rgs10, Rgs3, Rgs5, Rhbdd1, Rhbdf2, Rhoc, Rhof, Rida, Rig1, Ring1, Riok2, Riok3, Riox1, Riox2, Ripk4, Ripply1, Rmdn2, Rmnd1, Rnase4, Rnaseh2c, Rnd2,
Rnf113a2, Rnf125, Rnf126, Rnf152, Rnf185, Rnf187, Rnf19a, Rnf217, Rnf39, Rnf8, Rpa1, Rpf2, Rph3al, Rpl11, Rpl12, Rpl13a, Rpl14, Rpl18, Rpl18a, Rpl19, Rpl22, Rpl23, Rpl23a, Rpl24, Rpl27a,
RPL31-PS25, Rpl34, Rpl35, Rpl37a, Rpl4, Rpl41, Rpl6, Rpl7, Rplp0, Rplp2, Rpp38, Rpp40, Rprm, Rps11, Rps15, Rps15a, Rps16, Rps2-ps10, Rps23, Rps24, Rps3, RPS3A1, Rps5, Rps6ka5, Rps8,
Rpusd4, Rragc, Rragd, Rrbp1, Rrp1, Rrp12, Rrp15, Rrp9, Rrs1, Rsad2, Rsrp1, RT1-Da, Rt1-ec2, RT1-S3, RT1-T24-4, Rtf1, Rtp3, Rtp4, Rtraf, Ruvbl1, Rxrg, S100a10, S100a6, S1pr1, S1pr2,
Sack1h, Sall1, Samm50, Sanbr, Sars1, Sash3, Scamp4, Scamp5, Scara5, Scarb2, Scd, Scn1b, SCPRO2, Scrn2, Sdad1, Sdf2l1, Sdr39u1, Sds, Sebox, Sec16b, Sec62, Sec63, Sel1l, Selenop, Selenos,
Selenow, Senp3, Sephs1, Serf2, Sergef, Serpina3m, Serpina3n, Serpina4, Serpina7, Serpinb1a, Serpine2, Serpinf2, Serping1, Sesn2, Setd4, Setd7, Sez6, Sf3b5, Sgcb, Sgpl1, Sh3bgrl2, Sh3d19, Sh3gl3, Sh3glb1, Sh3yl1,
Shank2, Shb, Shc4, Shf, Shq1, Shtn1, Siah1, Siah2, Sidt1, Sik2, Siral2, Sirt3, Siva1, Skil, Slc10a2, Slc11a2, Slc13a2, Slc13a4, Slc13a5, Slc16a10, Slc16a13, Slc16a6, Slc17a2, Slc17a4, Slc19a2,
Slc20a1, Slc22a17, Slc22a23, Slc22a30, Slc22a4, Slc22a5, Slc22a7, Slc22a8, Slc25a10, Slc25a13, Slc25a23, Slc25a25, Slc25a32, Slc25a33, Slc25a39, Slc25a4, Slc25a44, Slc25a48, Slc26a1, Slc29a1, Slc2a5, Slc30a1, Slc30a10, Slc31a1, Slc33a1,
Slc34a2, Slc35a3, Slc35a4, Slc38a2, Slc38a3, Slc38a7, Slc39a10, Slc39a11, Slc39a4, Slc3a2, Ca1, Slc41a2, Slc43a1, Slc44a4, Slc46a1, Slc4a1, Slc4a4, Slc6a13, Slc6a6, Slc6a8, Slc6a9, Slc7a1, Slc7a11, Slc7a5, Slco1a1,
Slco1a4, Slco1a6, Slco2a1, Slco2b1, Slco3a1, Slfn3, Slfn5, Slpi, Smad6, Smap2, Smarca2, Smarcc1, Smc2, Smchd1, Smim1, Smim24, Smim30l1, Smo, Smpd3, SMS-PS, Smtn, Smyd2, Smyd5, Snrpa1, Snrpd1,
Snrpd2, Snrpd3, Snrpf, Snx10, Snx11, Snx14, Snx16, Snx7, Socs2, Son, Sorbs2, Xdh, Sorl1, Sox7, Sparc, Spata13, Spata7, Spg21, Spice1, Spon2, Sppl2a, Spring1, Spsb1, Spsb4, Sptan1,
Sptbn1, Sqstm1, Srd5a1, Srfbp1, Sri, Srpk1, Srsf1, Srsf6, Srsf9, Srxn1, Ssx2ip, St3gal1, St6gal1, St6galnac3, St8sia3, Stac3, Stard13, Stard4, Stat1, Stau2, Stbd1, Stk25, Strbp, Stt3a, Stx18,
Stx2, Stx3, Styxl1, Sub1, Sult1a1, Sult1b1, Sult1c3, Sult1e1, Dst, Sult2a6, Sult2b1, Sumo3, Suox, SUPT3, Sv2b, Syf2, Syne2, Synj1, Tab3, Tacc2, Taf10, Taf1d, Taf4b, Tafa1, Tafa2,
Tars3, Tbc1d1, Tbc1d14, Tbc1d23, Tbc1d31, Tbc1d9, Tbcel, Tbl1x, Tbrg4, Tc2n, Tcea3, Tceal9, Tcf7l2, Tcirg1, TCPM1, Tdp2, Tdrp, Tef, Tenm2, Tenm4, Tent4a, Tent5a, Tent5c, Tex2, Tfap4,
Tfcp2l1, Tfdp2, Tfrc, Thada, Them4, Them7, Thg1l, Thnsl1, Thoc5, Thoc6, Thop1, Thrsp, Thumpd3, TIC1, Tifa, Tifab, Timcc, Timm10b, Timm8a1, Tinf2, Tjp3, Tkfc, Tle1, Tle3, Tm7sf2,
Tma16, Tmed9, Tmem106a, Tmem109, Tmem120a, Tmem131, Tmem135, Tmem140, Tmem147, Tmem161b, Tmem164, TMEM170, Tmem176b, Tmem185b, Tmem245, Tmem250, Tmem263, Tmem37, Tmem41a, Tmem53, Tmem59, Tmem68, Tmem82, Tmod1, Tmprss2,
Tnfaip2, Tnfrsf12a, Tnfsf13, Tnrc6b, Tob2, Tomm20, Tomm5, Tomm6, Tomm70, Top1mt, Top2a, Tor1aip2, Tor1b, Tp53i11, Tp53inp1, Tp53inp2, Tp53rkb, Tpm2, Tppp, Tpr, Tpst1, Trak1, Tram1, Trappc1, Trib3,
Trim2, Trim24, TRIM34B, Trim36, Trim37, Trim5, Trio, Trip6, Trit1, Trmt1, Trmt10b, Trmt6, Trmt61a, Trub1, Tsc22d1, Tsc22d2, Tsen2, Tsku, Tspan3, Tspan33, Tspan8, Tsr1, Tstd1, Tsx, Ttc27,
Ttc32, Ttc36, Ttc7a, Tti1, Ttll7, Tuba4a, Tubb5, Tubb6, Tubgcp2, Tusc3, Txndc12, Uap1l1, Uba7, Ube2e3, Ube2k, Ube2l3, Ube2l6, Ubqln2, Ubr3, Ubtd2, Ubtf, Ubxn8, Ufm1, Ugt2a1, Ugt2b1,
Ugt2b34l1, Umps, Unc119, Unc5b, Upb1, Urad, Urb1, Uri1, Use1, Usp2, Usp38, Usp9x, Utp14a, Utp15, Utp18, Utp20, Utp25, Utp4, Vac14, Vamp7, Vars1, Vbp1, Vcl, Vdac2, Vim,
Vldlr, Vma12, Vmac, Vnn1, Vps36, Vps9d1, Vtn, Wac-ps1, Wasl, Wbp1l, Wdfy1, Wdr12, Wdr13, Wdr18, Wdr3, Wdr31, Wdr43, Wdr46, Wdr70, Wdr75, Wdr89, Wee1, Wfdc1, Wfdc21, Wipi1,
Wsb1, Wwp2, Xkr8, Xpnpep2, Xpnpep3, Xpo4, Xpot, Xylt2, Yars1, Yars2, Ybx3, Ypel3, Yrdc, Ythdf1, Ywhag, Zbtb10, Zbtb18, Zbtb20, Zbtb21, Zc3h14, Zcchc24, Zdhhc2, Zdhhc23, Zfas1, Zfp202,
Zfp207, Zfp281, Zfp354a, Zfp36l1, Zfp36l2, Zfp385a, Zfp593, Zfp612, Zfp664, Zfp68, Zfp703, Zfp729, Zfp758, Zfp955a, Zfyve21, Zkscan1, Zmym5, Zmynd19, Znhit6, Znrd2, Znrf1, Znrf2, Zpr1, Zwilch, Zyg11b,
Zzz3
